Organism: Homo sapiens
Source: Enrichr library LINCS L1000 Chem Pert
Set type: genes differentially expressed after treatment with a drug or compound
Resource: https://clue.io/

Up-regulated or higher (43):
ADD3, AMIGO2, BASP1, BBLN, BCL3, CCR7, CDKN1A, CEBPB, CEMIP, CHI3L1, CLMN, COL9A3, CORO1A, CRISP3, DEPTOR, GREM1, H2BC21, HSPA2, KIT, LAMP3, LGMN, MAFF, MAL, MARCKS, MFAP3L,
MICAL2, NACC2, PADI2, PDXK, PFKL, PLCB4, QPCT, RRAGD, SLC11A2, SLC24A3, SORL1, TPSAB1, TPSB2, TRIM22, TST, UCP2, VGLL4, ZMAT3

Down-regulated or lower (41):
AZGP1, BST2, C7, CALR, CCDC86, CDC42, CLEC2B, COL3A1, CXCL8, DCN, DLK1, ENPP2, FADS1, FMOD, FRZB, HCAR3, HLA-DPA1, HLA-DRB1, HSPB1, IFI27, ISL1, ITGB1, MRPL12, MRPS30, PEG3,
PNO1, PPID, PRDX2, RBP1, RPS11, SELENOP, SERPINF1, SMC4, SPRR1B, TFPI, TIMP4, TLK2, TM4SF1, TUBB2A, VDAC1, YWHAE

Gene list: LJP008 A375 24H-olaparib-3.33
